# SRD5A1

Organism: Homo sapiens
Source: Harmonizome dataset LINCS L1000 CMAP CRISPR Knockout Consensus Signatures
Set type: gene perturbation
Association: gene-gene associations by differential expression of gene A following perturbation of gene B
Measurement: gene expression by L1000 assay

steroid-5-alpha-reductase, alpha polypeptide 1 (3-oxo-5 alpha-steroid delta 4-dehydrogenase alpha 1). Steroid 5-alpha-reductase (EC 1.3.99.5) catalyzes the conversion of testosterone into the more potent androgen, dihydrotestosterone (DHT). Also see SRD5A2 (MIM 607306).[supplied by OMIM, Mar 2008] (NCBI Entrez Gene Database, 6715)

Increased expression (249):
CHAC1, H1-2, TM4SF1, GPNMB, ATF3, GPX3, C1QA, ASNS, ADAMDEC1, LY96, TAX1BP3, TNFSF10, C1QB, CYP1B1, ALDH1A1, AKR1B1, CRISP3, BIK, H2BC12, SMPDL3A, SERPING1, DEPP1, TIMM22, RTN2, FABP5,
GNG11, EGR1, PMP22, H2AC6, NUPR1, PEG10, FABP4, HDAC9, IL32, CLEC2B, CLEC3B, AMDHD2, CXCL13, CADM1, CHIC2, CXCL9, PLTP, ANXA1, COL15A1, CP, ANXA4, NEU1, TUFT1, VSIG4, HSPA1A,
CRYAB, S100A10, UPP1, ASS1, CD163, BEX4, CLU, MMP9, PRKAR2B, ASPN, CXCL10, SSBP2, GLS, DDIT3, WTAP, MT1F, LUM, GADD45A, DRC9, TGFB1, FBLN1, S100P, TCEAL9, AKR1C3, LTF,
GRN, SPP1, STC2, C1S, SAT1, RNASE1, CTSA, RAB9A, ADIPOQ, KRT19, VGLL4, RND3, CCL8, ARNT2, CD40, SI, ZEB1, MAP1LC3B, MIR22HG, CCN2, CEBPG, EVI2A, GCNT3, SGK1, SOD2,
SDCBP, CEL, TFRC, FTH1, PPP1R15A, H2BC9, ARHGEF3, COCH, NIBAN1, RGCC, NXN, CIDEC, RALB, MAPK6, POLR2D, PDLIM1, CCNG2, MGAM, MT1X, SGCE, CCN3, AGR2, VAMP8, VNN1, PFN2,
PXDC1, CYB5R1, AKR1B10, HSPH1, MXRA7, ARG2, RRAGD, AIM2, MVP, JCHAIN, ACSL4, SST, RIT1, MT1E, CD59, HSPA6, CLCA4, ITGAV, GCG, PCK1, DCN, IGF2BP3, PLK2, CPM, STAB1,
FUCA1, MMRN1, SLC2A5, GBA1LP, CNN3, GPRC5A, PLXNB2, GSN, PDLIM4, DNAJC6, SERPINB2, VAMP5, CHN1, DAB2, CDKN1C, CTSK, PERP, MDK, PDCD10, CSRP2, PDGFD, MOSPD1, OSR2, APOD, SPARCL1,
FADS3, C14orf132, SLPI, MAGEA3, S100A9, SLC1A3, BAMBI, FXYD3, APOB, DEPTOR, TRIB3, TARS1, BSG, MARCHF6, PLAAT3, H2BC5, SERPINB1, KRT81, STAP2, MET, ARMCX6, MBNL2, ORC1, KRT17, IDO1,
RIN2, GPR137B, KRT16, IFT20, PLA2G4A, HTRA1, TGFBI, TNFAIP1, CXCL11, MITF, AKR1C2, PDGFRA, GLRX, ADIRF, TM4SF20, NPTX2, RRAS, SORT1, GABRP, SASH1, C3, MAN1C1, FBXO11, IFI27, LGALS3,
CAPZA2, CHGA, SSR4, ATP6V0D1, CYBRD1, CITED2, GRB7, AKR1C1, CTH, BMP2K, ID3, CTNS, GEM, ATF4, EEF1A2, TPD52, TPD52L1, CCNE1, SNX10, ETNK1, EFEMP1, SNAP23, CHI3L1, IL1R2

Decreased expression (250):
ANXA6, BCHE, HAL, PAN2, CYP2B6, SORL1, SCD5, EXPH5, OPHN1, AUTS2, HBB, XPO7, DHFR, DIPK1A, NUCKS1, IGF1, NEBL, CDC20, ZNF318, ZBTB20, SPARC, HAS2, WDR7, CASP2, LMNB1,
SCNN1A, CERS6, EPHB2, MTHFD1, ASCL1, GPSM2, FERMT1, TMEM63A, CYP26A1, CYP39A1, HEATR1, PRKCQ, CD200, DUSP4, ACAT2, CNTNAP2, LIG1, KRT2, NPIPB3, FBP1, KCNJ15, OAS3, ABHD2, GNAQ, PTCH1,
MUC4, CYP1A2, SERINC5, CPS1, CACNA2D2, HELLS, PCYOX1, ENC1, SELL, RAB25, SLC25A37, PRKDC, KRT1, SYT1, ALCAM, SPIN1, SFTPA2, SLCO1B3, LORICRIN, GINS1, RGS4, LRP4, CNPY3, CLEC11A, NFAT5,
ZNF274, TCF7, SLC39A6, DIRAS3, ADD3, TSPAN5, SFTPB, SORD, CPT1A, CXCR4, HNRNPA3, LAMP5, FKBP10, IMPA2, KIT, HNRNPL, ASF1B, CALCA, RRM1, MYBL1, ANO1, CEACAM5, CYP2A6, C7, HNRNPA2B1,
PRKACA, SCAMP1, HDAC6, SIPA1L1, ANKS1B, ISOC1, CSAD, SMAGP, PTPRN2, ATP10B, LONP2, TYRP1, PNPLA3, SYK, RRBP1, EIF5A, ITM2C, CDH1, CCND1, BPIFA1, ALDH5A1, CDC14B, RAB15, RAPSN, BCL11A,
ALDOC, CD1A, MLPH, CX3CR1, PEBP1, ETV1, GATM, B3GNT1, BARD1, TRIM66, VCAN, LTB, LMNB2, RBBP4, MSLN, ADAM19, CTPS1, PRC1, MTARC1, LY6E, ZBTB38, MBOAT7, ZW10, PTPRE, INSR,
ICMT, SLC27A5, CYP4F3, SPRY4, FKBP5, DNAJC7, GPHN, ZNF264, MYCL, ARG1, ALAD, DPEP1, CBX5, CSF3R, RRAGA, RAB27A, PJA2, PRKCA, EIF4H, EIF4B, NEK9, SLC35A5, ERLIN2, HSDL2, ZNF160,
HOMER2, KLHL27, TYMS, WNT5A, ATP5MC2, AK5, NR1I2, KLK6, ENO2, MTR, ZC3H4, DEGS1, NR1D2, SLC6A1, ASAP1, PRR11, NME4, FGL1, MX2, SMARCD2, FXYD6, ESR1, FUS, SRSF1, ZNF721,
LANCL1, RBM8A, ATF5, HS3ST1, NCAPG2, SF3A3, BCL2, CD1E, HSD11B1, EFEMP2, HLA-DOB, LMO3, RDH11, AMACR, RAD23B, CYP2E1, DDX11, CCDC47, IARS2, CCKBR, MAL, BPHL, GLO1, C9, SUCLG2,
KIFC1, TMPRSS4, ADAMTSL3, NFATC3, BHMT, CENPF, RETREG1, OLFM1, HTATSF1, ACSL5, CDC7, MAP2K1, BEX1, GPX2, TCN1, ITGA4, GTF2I, ARHGEF10, SLC2A4RG, GRHPR, IPO9, GANAB, TESC, NDRG2, HIP1

Link: https://ncbi.nlm.nih.gov/gene/6715
